Organism: Homo sapiens
Source: Harmonizome dataset NIBR DRUG-seq U2OS MoA Box Gene Expression Profiles
Set type: drug perturbation
Association: gene-drug perturbation associations by differential expression of gene following drug perturbation
Measurement: gene expression by RNA-seq

Increased expression (31):
- RNASEK (ribonuclease K)
- FTH1 (ferritin heavy chain 1)
- EIF4EBP1 (eukaryotic translation initiation factor 4E binding protein 1)
- NNMT (nicotinamide N-methyltransferase)
- TMSB10 (thymosin beta 10)
- FTL (ferritin light chain)
- DDIT4 (DNA damage inducible transcript 4)
- SH3D19 (SH3 domain containing 19)
- CEBPB (CCAAT enhancer binding protein beta)
- PGK1 (phosphoglycerate kinase 1)
- TIMP1 (TIMP metallopeptidase inhibitor 1)
- ATF4 (activating transcription factor 4)
- SLC1A5 (solute carrier family 1 member 5)
- RPS18 (ribosomal protein S18)
- SCD (stearoyl-CoA desaturase)
- SCG5 (secretogranin V)
- NUPR1 (nuclear protein 1, transcriptional regulator)
- PLOD1 (procollagen-lysine,2-oxoglutarate 5-dioxygenase 1)
- RPS15A (ribosomal protein S15a)
- GNAS (GNAS complex locus)
- RPL13A (ribosomal protein L13a)
- IFFO1 (intermediate filament family orphan 1)
- SYTL1 (synaptotagmin like 1)
- BNIP3 (BCL2 interacting protein 3)
- SERPINH1 (serpin family H member 1)
- SLC7A11 (solute carrier family 7 member 11)
- FKBP9 (FKBP prolyl isomerase 9)
- PCK2 (phosphoenolpyruvate carboxykinase 2, mitochondrial)
- CHAC1 (ChaC glutathione specific gamma-glutamylcyclotransferase 1)
- SLC66A1 (solute carrier family 66 member 1)
- EIF1 (eukaryotic translation initiation factor 1)

Decreased expression (12):
- JPT1 (Jupiter microtubule associated homolog 1)
- WNT11 (Wnt family member 11)
- DHRS2 (dehydrogenase/reductase 2)
- TPM1 (tropomyosin 1)
- KLK6 (kallikrein related peptidase 6)
- SNX8 (sorting nexin 8)
- ADAM19 (ADAM metallopeptidase domain 19)
- TUBB (tubulin beta class I)
- STX1A (syntaxin 1A)
- HNRNPA1 (heterogeneous nuclear ribonucleoprotein A1)
- TAGLN (transgelin)
- ZMPSTE24 (zinc metallopeptidase STE24)

Gene list: BD-98-XW77_10uM
Dose=10uM (Novartis)
